Organism: Homo sapiens
Source: Harmonizome dataset DeepCoverMOA Drug Mechanisms of Action
Set type: drug perturbation
Association: gene-small molecule associations by differential expression of gene following small molecule perturbation
Measurement: protein expression by mass spectrometry

High expression (100):
C7, SRD5A3, GREB1, NOP10, NCOR1, CETN1, POLR2I, TNNC2, C8orf76, CHCHD4, CALM2, TAF4B, PKHD1, ZNF580, SNRPC, GINS2, SPC24, GMCL2, H1-6, MYO18B, RWDD1, DSTYK, RPLP1, ADGRL1, ZNF92,
SNX13, AGTPBP1, ARHGEF40, ABCA3, NFU1, HAUS7, LMBR1, LSM11, MAGEA12, NR1D2, C5orf34, ATXN2, ANKRD2, METTL6, PRR36, GATA2, CAV1, TRIM9, HGH1, PCDHGA10, MIX23, DUSP22, CCNYL1, IQCB1, SET,
DNAAF2, GPN1, TIGD5, LRP12, ZNF8, UBE2A, FLII, SELENOW, F3, PRIMPOL, RPS21, SMIM19, HSF2, TMSB10, PER2, SPPL2A, SDF2L1, EHF, SMIM26, MYL6, NOP16, DOHH, FGF2, TRIM23, CAND2,
PLK1, PSME3IP1, NUP62, NAA50, CDKN3, METAP1D, LRRC28, MAD2L1BP, USP22, HNRNPU, ZNF670, NR2C1, ACSL6, COMMD2, IQCJ-SCHIP1, FPGT, PPP1R2, NDUFAF6, ELK4, PPT2, MSL2, BAIAP2, PRDM4, AHDC1, PHLPP1

Low expression (100):
ZFYVE1, DAP, COL14A1, HERC3, NRP1, NIPA1, ALG12, WWC3, NNT, ATE1, PRDM16, SOX12, TMEM87B, GLRX, GLI4, PLPP6, CTSL, ANGPTL4, MADD, SGSH, TRAF3IP2, PFKFB1, EPHX4, DNAH5, RIBC2,
RPL26, FURIN, ATP2A1, NUDT18, C18orf32, GET1, RNF135, MIB2, NOTCH3, ITGB8, RIPK4, PACRGL, SLC66A2, LIPH, ATP5PF, CDC26, AGAP2, TSPAN15, ITGB3BP, TSPAN9, SLC30A3, LZTS1, IGFN1, IL17RB, HSD11B2,
CLTCL1, DNAH2, ZNF672, TCAIM, FAAP24, STARD3NL, SIRT3, USP19, PTK6, ARMC7, SLC49A4, SP100, FOSB, PDE5A, GGPS1, PFKFB4, CENPT, SYN2, ARL8A, TSPYL2, SPEG, EEIG2, YY1AP1, ZC3H6, SLC1A1,
ADCY6, TMEM160, PLEKHB1, ERBB4, LACC1, P4HA1, CES3, USP53, ESPN, SGSM3, TMEM242, RNF139, MRC2, OTC, TM7SF2, TESC, KDM6B, INHBA, KDM4C, AREL1, DOLPP1, ATP13A2, DLG1, CYBA, ARHGEF4

Gene set: Alogliptin
A piperidine that is 3-methyl-2,4-dioxo-3,4-dihydropyrimidine carrying additional 2-cyanobenzyl and 3-aminopiperidin-1-yl groups at positions 1 and 2 respectively (the R-enantiomer). Used in the form of its benzoate salt for treatment of type 2 diabetes. (Chemical Entities of Biological Interest Ontology, CHEBI_72323)
Link: https://pubchem.ncbi.nlm.nih.gov/compound/11450633
